Set: Diatrizoic-Acid
Species: Homo sapiens
Database: Enrichr library LINCS L1000 Chem Pert Consensus Sigs
Set type: genes differentially expressed after treatment with a drug or compound
Resource: https://maayanlab.cloud/sigcom-lincs/#/Download

Up-regulated or higher (247):
ACTG2 L1CAM CRYBG1 TM7SF3 SFTPD FLNC NXN AXL CXCL9 LASP1 PTGS2 RAB14 TLN1 LIMCH1 XCL1 GTPBP8 CAVIN1 FKBP4 FPR3 THBS1 DNAJA1 SHB AKR1C1 DOCK4 CHP1
CS CKAP4 SPRED2 MAOA PLEKHM1 CDC42EP3 TBC1D8 DENND1B CCND1 TNS3 PDLIM7 DRAM1 BRD4 CTNND1 FSCN1 DNMT3A SUMO3 NNMT PDGFC ASAP1 ROBO1 AQP3 CD59 IGF2BP3 FASN
MEIS2 FNDC3B RFTN1 ETV1 TNIP1 CYB5A SAMD4A NT5E IPO13 FHOD3 BCAR3 DIPK1A TFPI2 GALNT6 LARP1 C3 MX1 SORBS3 NUAK1 PTPRC NOTCH1 ODC1 NELL2 CRK KRT5
PAX5 ZC3HAV1 NRP1 S100A2 ZEB1 TUBB3 MMP10 NREP SLCO3A1 GRB7 HIP1 ZYX MARCKS SERPINB2 HOXD1 PTPRE CHN1 ATP2A2 MACF1 ISG15 YME1L1 PIK3CA TUBB4B IFI44L CAST
B4GALT5 EFNA1 KHDRBS3 FBXL18 FOXN3 TUBB2A FBN2 HMGA2 EHD4 MFAP2 MGLL SWAP70 RRAD GFOD1 DHCR24 TRHDE IPO9 IL1R1 ARNT2 CCL13 CDCP1 CYB5R3 CAVIN3 OSBPL10 SLC22A4
MMP2 TGFBI FKBP1A IL7R DNAJB6 CBX6 BASP1 PRKX SPTAN1 MEST IDO1 FSD1 BAZ2A ANPEP OXA1L CXADR SVIL SGCE TMEM131L CREB1 CYP4B1 CD209 SLC20A1 PON3 RIN2
DPYSL2 ABHD2 SLC2A6 ACSL3 SPRY4 IFNAR1 CD93 NDST1 CDK6 RGCC TGM2 ALOX5AP FGFBP1 AKR1C2 JAG1 VWF IFIT1 CDA FN1 GNAI1 PPL PAPSS2 CD74 SLC38A1 CACNA2D2
SDC4 SLC27A3 NEFH CXCL10 LAMP3 RBFOX2 IGSF3 PLA2G4A ADAM19 MYO1B PFAS ARID1A SLC6A15 ABCC3 CD52 SMAD1 FABP4 ZCCHC2 MICAL2 TCF4 KRT6A NF2 PRRC2B IL1B CCND3
CILP GPR161 NAV2 ZNF395 FST PLXNA1 AGRN TUBA4A MED1 TULP3 CCNA1 LAMC1 LOX INA GNG11 NETO2 CCL2 PDE4D CAMKK2 TENT4A TRIM22 EXT1 SEC14L1 PTPRM RAP2A
ZNF264 TRIM14 HLA-DQA1 CCDC86 NACC2 ADGRF5 WIPF1 PEG10 HTRA1 TXNDC9 TGFBR2 LPP TM4SF1 BCAT1 TERT USP13 SLC43A3 EXPH5 LPCAT1 RC3H2 BICD2 ENC1

Down-regulated or lower (245):
ABAT, ACSM3, ACTR6, ADPRM, AGA, AGR2, AGT, ALDH1A2, ALDH2, ALDOC, ANKRA2, ANKRD6, ANO1, APOE, APOLD1, ARL4A, ARMCX6, ARPC3, ASCL1, ASNS, ASS1, ATF3, ATP9A, BDH2, BHLHE40,
BHLHE41, BLVRB, CASP10, CCNB1IP1, CCNG1, CD69, CDH1, CDK5RAP3, CDKN1C, CEACAM5, CENPU, CHAC1, CHMP4A, CHPT1, COL14A1, CPVL, CREG1, CTH, CTSH, CXCL12, CXCL2, CXCL3, CYBA, CYP1B1, CYP3A5,
DDIT3, DDIT4, DEPTOR, DHRS2, DLK1, DMTF1, DNAJC12, DSP, DUOX2, DUSP22, EFCAB11, EFHD1, EGR1, EGR2, EGR3, EIF2S2, EIF4A3, ELF3, ELF5, ENPP4, EPCAM, EPHA3, ERLIN2, ESR1, ESRP1,
EZH2, FA2H, FAM111A, FAXDC2, FGF13, FOS, FOSB, FUCA1, GAA, GADD45A, GALNT12, GALNT3, GATA6, GATM, GCA, GEM, GHR, GLO1, GOLGA7, GOLGA8A, GOLGA8H, GPER1, GPM6A, GPR137B, GPRC5B,
GRAMD2B, GREB1, GSTM3, GULP1, HADH, HBB, HEXB, HGF, HIBCH, HLTF, HMGB2, HOMER1, HOOK2, HSD17B2, HSD17B8, ID4, IGFBP5, ITGB3BP, ITM2A, ITM2C, JCHAIN, KIF5C, KLF2, KLK10, KLK11,
KLK6, LACTB2, LAGE3, LAMP5, LCN2, LEF1, LTBP3, LTF, LUM, MAMLD1, MARCKSL1, MATN2, MFAP3L, MGP, MLF1, MPP1, MPPED2, MSX1, MTHFD2, MTMR11, MYB, MYO1D, NAMPT, NAP1L3, NDRG2,
NFIL3, NIPSNAP2, NMB, NME5, NOS3, NPC2, NPY, NPY1R, NTS, NUDT4, NUPR1, OFD1, OLFM4, PCCA, PCK2, PCNA, PCP4, PDE1A, PELI2, PENK, PEX11A, PHGDH, PHYH, PLAAT3, PLBD1,
PLP1, PMAIP1, POLE2, PRKCZ, PROS1, PTCH1, PTGDS, QPCT, RAB25, RAB40B, RAP1GAP, RASA4, RBM47, RCAN1, RGS2, RHOB, RNASET2, RPL36, RPS5, RRAGD, S100A12, S100P, SCGB1D2, SCGB2A2, SCRG1,
SCYL3, SELENOP, SERINC5, SERPINA3, SH3YL1, SHTN1, SIAH2, SLC16A4, SLC19A2, SLC1A4, SLC25A14, SLC39A4, SLC44A4, SMARCD3, SMOX, SORD, SPAG4, SPINK1, SSBP2, ST3GAL5, STC2, STEAP1, SULT1C2, TAC1, TBX2,
TCN1, TFF1, TLR4, TM7SF2, TMEM134, TPD52, TPD52L1, TRAPPC6A, TSPAN13, TSPAN8, TTC39A, TXNIP, VAMP7, WASHC4, WWOX, XBP1, XPOT, ZDHHC6, ZNF226, ZSCAN18
